Organism: Homo sapiens
Source: Enrichr library Gene Perturbations from GEO
Set type: genes differentially expressed after knockdown, knockout, mutation or overexpression of the named gene
Resource: http://www.ncbi.nlm.nih.gov/geo/

Up-regulated or higher (388):
ABCE1, ACAT2, ACLY, ACSS2, ACTB, ACTG1, ACTN1, ACTR2, ACTR3, ADSL, AHCY, AHSA1, AIMP2, ALDH1A3, ALYREF, AMD1, ANP32B, ANP32E, ANXA3, ANXA5, AP2S1, AREG, ARF4, ARHGDIB, ARL6IP1,
ARPC2, ASNS, ATF4, ATIC, ATP5MC3, ATP5MG, BANF1, BOLA3, BUB3, BZW1, BZW2, C1QBP, CAB39, CACYBP, CALM2, CAP1, CAPN2, CBX1, CCNB1, CCNC, CCT2, CCT3, CCT4, CCT5, CCT6A,
CCT7, CDC123, CDC20, CDK1, CDK2AP1, CDK4, CFL1, CHCHD2, CKS1B, CKS2, CLIC1, CMSS1, CNBP, COA6, COPRS, COTL1, CSE1L, CSRP1, CTPS1, CWC15, CYC1, CYCS, CYP1B1, CYTOR, DBI,
DCTPP1, DDX1, DDX21, DDX39A, DDX39B, DDX47, DDX5, DEGS1, DEK, DHCR7, DHX15, DKC1, DNAJA1, DPYSL2, DRG1, DUSP23, DUSP6, DUT, DYNLL1, EBNA1BP2, EIF2S1, EIF2S2, EIF3CL, EIF3D, EIF4A1,
EIF4A3, EIF4EBP1, EIF5A, ENO1, EPCAM, EPRS1, ERH, ETF1, F3, FABP5, FBL, FDFT1, FDPS, FEN1, FGFBP1, FH, GARS1, GCSHP5, GDI2, GGCT, GLO1, GLRX, GLRX2, GMNN, GNG5,
GNL3, GOT2, GSTO1, GTF3A, GTF3C6, H2AZ1, H3-3B, H4C3, HACD3, HAT1, HDGF, HIGD1A, HMGB1, HMGB2, HMGB3, HMGCS1, HMGN1, HMGN2, HNRNPA1P10, HNRNPA2B1, HNRNPAB, HNRNPK, HSP90AA1, HSP90AB1, HSP90B1,
HSPA1A, HSPA1B, HSPA4, HSPA5, HSPA8, HSPA9, HSPD1, HSPE1, HSPH1, IARS1, IARS2, IDI1, IER3, IFITM3, ILF2, JPT1, JTB, KARS1, KPNA2, KRT18, KRT81, LBR, LDHA, LDHB, LOC100505584,
LRRC59, LSM7, LYAR, MAD2L1, MAL2, MARS1, MAT2A, MCM6, MED24, MELK, MEST, METTL5, MMADHC, MRFAP1, MRPL15, MRPL27, MRPL3, MRPL36, MRPL42, MRPL47, MRPS21, MRPS23, MT1E, MT1F, MT1H,
MT1HL1, MT1X, MT2A, MTHFD1, MYC, MYL12A, NAE1, NARS1, NAXE, NDUFAB1, NDUFAF2, NDUFB9, NDUFS5, NDUFS6, NDUFV2, NHP2, NME1, NME1-NME2, NMU, NNMT, NOL7, NOLC1, NOP10, NOP58, NPM1,
NQO1, NUCKS1, NUCLEOLIN, NUSAP1, ODC1, PA2G4, PAICS, PARK7, PBK, PCNA, PDHB, PDIA6, PFDN2, PFN1, PGAM1, PHB1, PHB2, PIGY, PITPNB, PNPT1, POMP, PPA1, PPIA, PPIF, PPIL1,
PPT1, PRC1, PRDX1, PRDX4, PRELID1, PRMT1, PSAT1, PSMA1, PSMA4, PSMA6, PSMA7, PSMB1, PSMB3, PSMC1, PSMD1, PSMD14, PSME2, PSMG1, PSMG2, PTDSS1, PTGES3, PTMA, PTMAP5, PTP4A2, PTS,
PTTG1, PUF60, RAB5IF, RAN, RANBP1, RARS1, RBBP7, RBBP8, RBX1, RHOA, RPF2, RPL22L1, RPL26L1, RPL3, RPL7L1, RRM2, RTRAF, RUMY4, RUVBL1, S100A16, S100A8, S100A9, SACK1D, SBDS, SCD,
SEC61G, SELENOS, SERBP1, SET, SFN, SLBP, SLC20A1, SLC25A32, SLC25A5, SLC26A2, SLIRP, SMIM15, SNHG16, SNRNP25, SNRPB, SNRPD1, SNRPD2, SNRPD3, SNRPF, SNRPG, SPCS1, SPCS2P4, SQLE, SQOR, SRM,
SRSF1, SRSF2, SRSF3, SRSF7, SRXN1, SSB, SSBP1, SSRP1, STARD7, STRAP, SUPT16H, TAGLN2, TBCA, TCERG1, THOC3, TIGAR, TIMM17A, TIMM8B, TIMP1, TMA7, TMEM14B, TMEM97, TMSB4X, TNFRSF12A, TOMM20,
TOMM5, TOMM6, TRA2B, TRIP13, TRMT112, TRMT5, TUBA1B, TUBA1C, TUBA4A, TUBB, TUBB3, TUBB4B, TUBB6, TUBG1, TXNDC5, TXNL4A, TXNRD1, TYMS, UBE2C, UBE2N, UBE2S, UBE2T, UCHL3, UHRF1, UQCRFS1,
USP1, VBP1, WDR12, XPOT, XRCC5, XRCC6, YBX1, YWHAB, YWHAE, YWHAG, ZMPSTE24, ZNG1A, ZWINT

Down-regulated or lower (212):
GPX4, TRIM29, PDLIM1, TPD52L1, MT-ND3, NDRG1, RNASEK, DLG5, RPS4X, DANCR, RPL24, TKT, KRT15, SNHG19, S100A4, SERPINA3, FKBP5, HSPB1, PABPC3, DCAF6, YWHAQ, DECR1, RPL32, TMSB10, SDCBP,
RPS13, ACADM, RPS21, SRP14, RPS8, LAPTM5, RPL6, RPS2, GPX1, H2AC6, RPS6, SPTSSA, MKNK2, FXYD3, PPL, MAT2B, ACSL1, RPL31, H2AC19, ATP1B3, ALDH3A1, IRX3, MAOA, AVPI1, MIF,
VDAC2, CCNDBP1, OPN3, ADIRF, RPL18AP3, TP53I3, RPS29, CREG1, BEX3, COX6A1, OST4, LRP11, ITM2B, COX6C, IRF2BPL, PPP1CC, BTG1, RPL29, DUSP1, LAMB1, EPHX1, PRDX5, CCNI, RPS19, S100A11,
PTPN14, RPSA, GSTP1, RPL26, SH3BGRL, IL20RB, VIM, H3P6, BLVRB, CD59, IFNGR1, NDUFA1, UBA52, IGFBP6, RPS27A, PSAP, RPLP0P6, C3, MYL6, DNAJC15, SERINC1, CDIPT, GPR87, CCNG1, GABARAP,
GTF2IP1, NPC2, EEF2, RPL28, CAMLG, MT-ND4, BASP1, EEF1G, KRT5, HNRNPA3, UQCRB, ATP1A1, RPS20, B2M, RPL27, COX7A2, RPL13A, DKK1, RPL7, TGFBI, SULT1E1, NORAD, YPEL5, RPL9, TOMM7,
SNAI2, RPL11, MT-CO3, COX5B, MT-CO1, TSC22D3, RPS5, RPS25, S100A2, CHP1, FTH1P5, TMT1A, SLC25A3, TXNIP, DDB1, ERRFI1, ID1, SCNN1G, PERP, RPS11, MUC1, LGALS3, SSR4, FLRT3, RPL4,
KRT6A, RPLP2, CEBPB, SLPI, MT-CO2, LGALS1, H2BC12, PIM3, SNHG8, RPL14, LAPTM4A, HADHB, RPL39, FTH1, ARL6IP5, SELENOP, MAFB, GLUL, SGK1, NDUFB11, NFKBIA, RPS27, EIF4A2, CST3, GLUD1,
CCDC51, FTL, DSP, NFIL3, RPL10A, EBPL, RPS16, NFE2L1, ANXA8, RPL23, AKR1C3, ANXA2P2, UQCRQ, LPIN1, RPS9, ASS1, PNRC1, RAB13, AKR1C1, SLC38A2, RPS14P3, CAV1, EIF3E, KRT14, TPT1,
RPL13, GRINA, RPL21, AHNAK2, COXFA4, CSTA, CD9, RPL36A, LTA4H, RGS2, STOM, SLC7A5

Gene list: ERBB2 overexpression human GSE14990 sample 1992
Study: GSE14990
